Organism: Homo sapiens
Source: Enrichr library L1000 Kinase and GPCR Perturbations
Set type: genes differentially expressed after knockdown, knockout, mutation or overexpression of the named gene
Resource: https://clue.io/

Up-regulated or higher (300):
AAK1, AAMP, AATF, ABCC8, ABHD18, ABT1, ACOT13, ADCK2, ADGRB1, ADGRG3, AGAP2, AGR2, AHSP, AKAP5, ALOX15, ANAPC2, ANG, ANKMY1, ANKRD26, ANKRD55, AOAH, APAF1, APIP, ARB2A, ARHGAP4,
ARL4D, ARMC9, ASH2L, ASIC1, ATF3, ATF7, ATG4B, BBS10, BCL2, BIRC3, BMPR1A, BTD, BTNL3, C5, C8B, C9orf40, CACNA2D3, CADPS, CALCA, CAMK2G, CAMP, CAND1, CASP8, CBR4, CCDC30,
CCNP, CCT8L2, CD209, CDC23, CDK18, CDKL2, CELSR2, CEP104, CFAP410, CFLAR, CHKA, CHPF2, CLEC4A, CMTR1, CNTNAP3B, COX11, COX7C, CPNE7, CR1, CROCC, CT55, CYRIB, DCAKD, DCHS1, DDO,
DERL2, DET1, DHDDS, DHODH, DLGAP1, DMC1, DNAJB14, DOP1A, DPH5, DPP3, DRD2, DRICH1, DUT, DYM, DYNC1LI2, EFCAB6, EIPR1, ELOVL5, ENTPD3, EPB41L5, EPS15L1, ERN1, EXOC7, F9, FAIM2,
FAM106A, FARS2, FBXL5, FBXO2, FBXO4, FBXW4P1, FLJ11710, FMR1, FOXN3, GABRG3, GDNF, GEMIN6, GFOD3P, GNB1L, GNPAT, GOLGA1, GOLGA5, GRIA4, GRK3, GTF2H3, H1-2, HACL2, HCFC1, HCN2, HESX1,
HHLA2, HNRNPU, HTR3A, ICOS, IFIT5, IFNA2, IFNGR1, IFRD1, IL3RA, INPP5B, IRF8, KANSL2, KCNA4, KCNH2, KCNH4, KDM3B, KLHL4, L3MBTL1, LCP2, LDLR, LGALS3, LILRA1, LIN7C, LOC100287590, LOC100499177,
LOC100507424, LOC339290, LOC647070, LRPPRC, LYRM9, MAP3K10, MAP3K11, MAP3K6, MASP2, MBTD1, MCF2L-AS1, MED13L, MED18, METTL2B, METTL8, MLNR, MRPL16, MRPL4, MSH3, MYL5, NALF2, NDUFB7, NDUFS8, NEK1, NEK11,
NEURL1, NFKB2, NOS2, NOTCH1, NOTCH2, NPIPB3, NPR3, NR2F6, NRDE2, NUP133, NUP54, OR51E2, ORC4, OSBP, PASK, PAX3, PCDH11X, PCDHGA9, PDSS1, PEX14, PFKFB2, PLCB2, PLIN2, POGZ, POLR1B,
POU5F1P4, PPIEL, PPP1CB, PPP2CA, PREX2, PRMT7, PRPF40A, PTMS, QTMAN, RAB33B, RABGGTB, RAI2, RALGAPA1, RBM17, RFC4, RHBDL1, RING1, RNF2, RNGTT, RPAP2, RPH3A, RREB1, RRN3P1, RRP12, RSAD2,
RSL1D1, RXRA, RYK, SAP130, SARS2, SCAPER, SCNN1G, SCO2, SDHD, SEC31A, SEC31B, SEMA6A, SH3BP2, SHOX2, SIAH1, SIGLEC5, SLC15A3, SLC25A21, SLC38A10, SLC44A1, SLC7A4, SLC8B1, SMARCD3, SMC5, SMIM14,
SNHG20, SNRPA, SOCS1, SPACA1, SPI1, SPN, SRSF4, SSTR5, STOML2, SUMO3, TAF11, TBX19, TIMM8A, TIPIN, TMEM94, TNFRSF14, TRIM15, TTBK2, TTC12, TTLL1, TTLL5, TUBA3C, TWIST1, UBA7, UPK3A,
URB1, USP14, VIPR1, WDR46, WDR5B, WFDC2, WRN, WRNIP1, YPEL1, ZBTB20, ZFPL1, ZIC4, ZIM2, ZMYM4, ZNF112, ZNF134, ZNF135, ZNF44, ZNF551, ZNF562, ZNF606, ZNF614, ZNF771, ZNF862, ZNRD2

Down-regulated or lower (300):
ABCA11P, ADAMTS6, ADGB, ADGRB3, ADGRV1, AFAP1, AGTR2, AMOT, ANKS1B, ARFRP1, ARHGDIG, ARHGEF11, ARHGEF26, ARK2N, ARNT2, ARSA, ATF5, ATN1, ATP6V0D1, ATP6V1H, ATXN3L, ATXN7L1, BBS4, BET1L, BRCA2,
BZW2, C14ORF56, C6orf120, CAMKK2, CAPN10, CASS4, CCDC33, CCDC70, CD19, CD22, CD72, CD8B, CDC27, CDC42EP2, CDH18, CDH20, CDK13, CIAPIN1, CLDN9, CLTB, COL16A1, COL8A1, CORT, CRHR2, CRNKL1,
CSTF1, CTAGE1, CTDP1, CXCR3, CYLC1, CYP2U1, DAP3, DCAF1, DDX27, DEXI, DHX35, DIAPH2-AS1, DKFZP434C153, DMRT1, DOCK5, DOT1L, DPP8, EIF5A2, ELOA2, EMX1, ENDOU, ENGASE, EXOSC2, EZH1, FAM13C,
FASLG, FBXL2, FBXO24, FEM1B, FGF4, FIRRM, FLII, FLJ21369, FMO6P, FNDC8, FSHR, FZD9, GABRR1, GAD2, GARNL3, GCNT4, GFRA4, GJC1, GMEB2, GML, GNAS, GPR25, GPR3, GPR45, GPR52,
GREB1L, GTF2E2, H2BC11, H4C6, HCRT, HLA-DMA, HMGN1, HNF1B, HRH4, HSD17B14, HTR2A, IFNA1, IFNA14, IFNA21, IFNA8, IGHA1, IGHV5-78, IKBKB, IL17RC, IL22RA1, ITGA9, ITSN2, IZUMO4, KANSL1L, KCNJ13,
KDM4D, KIF1C, KMT2A, KPNA1, KPNA6, KRT33B, KRT37, KRTAP4-7, LALBA, LAMB4, LATS1, LIMD2, LIPG, LOC100130354, LOC100131532, LOC100287483, LOC100505960, LOC100507164, LOC282997, LPIN1, LRRC8E, MAG, MBD3, MED4, MED8,
MIA2, MIR622, MKLN1, MLL4, MOCS3, MRPL48, MTMR7, MUSK, NAA16, NAG18, NAT2, NAV3, NCBP1, NDUFB6, NET1, NR5A1, NSUN7, NUBP2, NUFIP1, OR1A2, OR1F2P, OR2B6, OR2F2, OR2J2, OR3A2,
OR6A2, OR7E36P, OSBPL7, P2RY4, PABPC1, PAPOLB, PAX4, PAX5, PCDH11Y, PCDHGA11, PCMT1, PCYT1A, PDC, PDE1A, PDPK1, PGK2, PHF20, PHYHIP, PICALM, PKP3, PLCH1, POGK, PPDPF, PPIAL4A, PRICKLE3,
PRO2964, PROSER1, PRSS3, PSMG2, PTPN1, PTPN18, RAB13, RAB26, RAD21L1, RANGAP1, RAP1B, RARS2, RBM23, RCAN3, RFPL1, RFX3, RGS11, RHOG, RINT1, ROBO4, ROM1, RPL11, RPL21, RPL3, RPL6,
RPL7A, RPLP0, RPS14, RPS24, RPS6, RTCA, RTN4, S100A5, SDK2, SEL1L, SENP3, SH3TC2, SIGLEC8, SLC12A6, SLC19A4P, SLC2A5, SLC6A5, SMYD5, SNX1, SOCS7, SPATA1, SRBD1, ST8SIA3, STK4, STMN1,
SUOX, TACC3, TBC1D10B, TCF3, TEX2, TGFBR1, THBS3, THTPA, TIAM2, TJP1, TMEM208, TMOD2, TNFRSF10D, TNS4, TOM1, TP53AIP1, TP53BP2, TRAPPC4, TRIM17, TRIM3, TRMT44, TRPC7, TSSK1B, TUBA1A, TYMS,
TYRO3, UBA6, UBE2E3, UGGT1, UGGT2, VEGFB, VPREB3, VRK1, WDR77, XIAP, XYLB, ZEB2, ZFP36L1, ZHX3, ZNF205-AS1, ZNF208, ZNF287, ZNF484, ZNF507, ZNF536, ZNF609, ZNF780B, ZNF81, ZSWIM8, ZXDB

Gene set: MAS1L knockdown 96h HEPG2
